Gene set: CRCGN014_HEPG2_24H:I19
Species: Homo sapiens
Database: Harmonizome dataset Carcinogenome Chemical Perturbation Carcinogenicity Signatures
Description: dimethylformamide 42.6 um perturbation at 24 h in HEPG2 (Carcinogenome)
Set type: small molecule perturbation
Association: gene-small molecule perturbation associations by differential expression of gene following small molecule perturbation
Measurement: gene expression by L1000 assay

Increased expression (253):
HERC6 ADGRE5 E2F2 PPARG LCN2 DYNLT3 NFKBIE GPATCH8 BACE2 MAMLD1 TATDN2 CCNF NOTCH1 MSRA NMU ADRB2 GNAI1 STAP2 TAC4 EPHB2 RPP38 HDGFL3 MYLK BAD INSIG1
DCUN1D4 PIP4K2B KDM5A RRS1 SLC75A1 CEP57 SLC25A13 PIK3R2 GATA3 KCNK1 NOL3 KIFBP NFATC4 NNT LOXL1 TLR3 COL16A1 CEBPD PDE7B PAFAH1B2 JRKL MMP23B ACTG2 GPER1 RAI2
GSTZ1 YIF1B TPD52L2 PRSS22 WFDC2 FLRT1 PGCKA1 RIGI ZC4H2 CKMT2 RECQL JMJD1C P3H3 CDX4 MORC3 PCGF2 NT5E POU3F3 ZNF428 DDX60 NTN1 EPHA3 GRK1 MBIP HLA-DRA
MTNR1B OGN RLBP1 KCNAB3 PYGM RYK CAPN1 ARMCX5 KLK11 HS2ST1 SNIP1 LMOD1 APOBEC3F IFIT1 OMP DLK2 FOXE3 WDCP CNN1 HERC5 PITPNM1 LHX5 SNCG DHX57 CCL1
CPZ OLIG2 SAMD9 EDNRA FZD7 PRKAA1 ZNF185 ARHGEF10L COL9A1 IL3 PDE9A PLSCR3 ADGRB2 RAB3D ANP32E HEYL CPED1 IFNGR2 RSF1 KCNH4 IFI44L SSTR4 H3-4 COL14A1 BIRC3
IL5 GAS1 CDK12 FER HOXA11 GALR2 PRDM8 TMEM223 SUV39H2 LOC102725023 ANKRD49 ZFPM2 JPH2 HTR3A PARP11 IFI44 ZEB2 SOX5 PRKAG2 S1PR2 LIN9 HRK KANK2 CCKAR TOPORS
LYRM1 GPR20 PPP1R3C VCPIP1 SAR1A FGF16 KLK13 CHRNE TNF LSM14B TNIP3 COX8A HOXD10 TLE6 MUSK SPAG16 HRC IL13 SHOX MTM1 KLRC3 ERC1 NXPE3 MYH13 S100A1
ZFR2 COX6C RNF41 MSANTD2 GDPD5 DHX8 VEZF1 LOC124908558 HIC1 IQSEC1 IL23A PCDHB1 ZBTB6 FAM53B CCDC70 FGFBP1 ERCC2 BCL10 FXYD1 REG1B ADGRA2 AHCTF1 SKI ITIH5 SOCS5
ST8SIA2 LOC102724560 GNAT2 RPL3L LSM12 NPVF ETS1 LRIT1 BCOR TRAM2 MAP4K5 ELOVL6 ARSL STAT3 KIF21B ADRA1D SERTAD3 SVIL ARHGAP33 ANGPT4 HCRT AIRE OAS1 MCHR1 MAGED4B
UPK3A IL10RB COL9A3 ZFP36 NCAPD3 FRAT1 CHIA RWDD2B PRND EHMT1 CT55 USP8 TRPV5 HNRNPUL2 B4GALNT1 MUC7 TM7SF2 RNASE12 SLCO4C1 IL10 MC3R WNT4 RIN1 DRD4 ADAMTS3
MX2 SH3D19 CALCR

Decreased expression (119):
MRPS2, ITFG1, IARS2, CCNB1, PCNA, NGRN, NT5DC2, LAP3, CAB39, ADI1, TIMM9, DNAJA3, FAIM, KDM3A, CCDC86, TUBB6, ZDHHC6, PUF60, SLC5A6, ST6GALNAC2, ALAS1, ITGB1BP1, HACD3, FIS1, ZNF586,
FGFR4, RPIA, BLCAP, VAMP5, ZMIZ1, SLC7A5, MAPK13, TES, PSMC5, RGS2, SPAG4, COG2, MRPL46, PLEKHJ1, RPS5, RFC2, SLC38A2, GABARAPL2, VTA1, IGFBP3, NRIP1, CYB5R1, PWP1, MRPS27, DNAJC5,
EIF2D, UBE2Q1, PAEP, ALDH7A1, LOC124907782, CCT7, PSMB7, ACTR10, PES1, CHIC2, KHDC4, STAT1, TRIP4, TSC1, USP6, DHX15, INPP5E, CCT4, TMEM214, ASAP2, EIF5, KRCC1, CCNL1, DDX1, VPS28,
HMOX2, TMEM204, SNX17, ADSS2, SLC4A1AP, CUL1, GSTO1, ERCC3, TOR1A, AGER, EXD2, PPP2R5E, PSMA1, STOM, HEXB, STX7, CERS2, MRPL35, URM1, TACO1, MRPS18B, SMG8, HEY1, HNRNPF, CD46,
PSMD6, TAF9, DNAJC11, GLRX2, MAIP1, EIF2B4, ITPA, CARMIL1, CLCN5, CD53, E2F6, ZC3H11B, SPOCK2, MKKS, SLC27A5, RALA, WIPI1, ETFA, PPIF
